LJP008 HCC515 24H-GSK-461364-10
Homo sapiens, Enrichr library LINCS L1000 Chem Pert

Set type: genes differentially expressed after treatment with a drug or compound
Resource: https://clue.io/

Up-regulated or higher (145):
ACLY ACSL1 ALCAM ALDOC AMDHD2 ANO10 APOD AQP3 ARL8B ASAH1 ATP6AP1 C14orf132 CAPG CARMIL1 CD55 CDK5RAP3 CITED2 CLGN CLN3 CNIH4 CNPY2 CPD CRISP3 CST1 CSTB
CTSA CTSD CUTA CXCL5 CYP51A1 DDIT3 DHCR24 DHCR7 DPP4 DUSP3 DYNLRB1 EBP ENO2 ENPP1 EVI2B FABP3 FADS1 FAM50A FDPS FGFR1 FN1 FTH1 FXYD2 GABARAPL1 GBA1LP
GLRX GM2A GNPDA1 GNS GPNMB GPX4 GRN H1-0 HEXB HMGCR HMGCS1 HMOX1 HTATIP2 ICAM1 IDH1 IDS IGF2BP3 INSIG1 INSM1 KDM3A LAMP1 LAMP2 LAPTM4A LDLR LEPROT
LPCAT1 LSS LY96 MAFB MAN1A1 MAP1LC3B MAPT MCOLN1 MSMO1 MT1X MVP MXI1 NDRG1 NEAT1 NEFL NEU1 NFE2L1 NPC1 NPC2 NSDHL NUPR1 P4HB PCSK1N PDZK1IP1 PLD3
PLIN2 PROM1 PRSS8 PSAP RABAC1 RETREG2 RHOV RNASE1 RRAGC RRAGD RTN4 SC5D SCD SCG2 SCNN1A SCPEP1 SDC4 SDCBP SERF2 SFXN3 SLC1A1 SLC38A6 SOAT1 SPINT1 SQLE
SQSTM1 SULT1C2 TFPI TM7SF2 TM9SF3 TMEM97 TPP1 TRIM8 TSC22D3 TTC3 TXNRD1 UAP1L1 UCHL1 UGDH USP6NL VAT1 WIPI1 XIST ZDHHC7 ZNF91

Down-regulated or lower (111):
- ACTR2 (actin related protein 2)
- ADA (adenosine deaminase)
- ADAMTS1 (ADAM metallopeptidase with thrombospondin type 1 motif 1)
- AGT (angiotensinogen)
- ALDH1A3 (aldehyde dehydrogenase 1 family member A3)
- ANP32A (acidic nuclear phosphoprotein 32 family member A)
- ARL4C (ARF like GTPase 4C)
- AUTS2 (activator of transcription and developmental regulator AUTS2)
- BAZ1A (bromodomain adjacent to zinc finger domain 1A)
- C1QBP (complement C1q binding protein)
- CALD1 (caldesmon 1)
- CCDC85B (coiled-coil domain containing 85B)
- CCL19 (C-C motif chemokine ligand 19)
- CCL2 (C-C motif chemokine ligand 2)
- CCNA2 (cyclin A2)
- CCNF (cyclin F)
- CD38 (CD38 molecule)
- CDC25A (cell division cycle 25A)
- CDC42 (cell division cycle 42)
- CDC45 (cell division cycle 45)
- CDK1 (cyclin dependent kinase 1)
- CHIC2 (cysteine rich hydrophobic domain 2)
- CLU (clusterin)
- COL15A1 (collagen type XV alpha 1 chain)
- COL4A6 (collagen type IV alpha 6 chain)
- COL5A1 (collagen type V alpha 1 chain)
- CTNNAL1 (catenin alpha like 1)
- CTPS1 (CTP synthase 1)
- CTSZ (cathepsin Z)
- CUL1 (cullin 1)
- CXCL10 (C-X-C motif chemokine ligand 10)
- CXCL9 (C-X-C motif chemokine ligand 9)
- DDX21 (DExD-box helicase 21)
- DDX3Y (DEAD-box helicase 3 Y-linked)
- DMD (dystrophin)
- DUSP2 (dual specificity phosphatase 2)
- EFEMP1 (EGF-like fibulin extracellular matrix protein 1)
- EZH2 (enhancer of zeste 2 polycomb repressive complex 2 subunit)
- FABP5 (fatty acid binding protein 5)
- FANCI (FA complementation group I)
- FEN1 (flap structure-specific endonuclease 1)
- FEZ1 (fasciculation and elongation protein zeta 1)
- FOSL1 (FOS like 1, AP-1 transcription factor subunit)
- FST (follistatin)
- GBP1 (guanylate binding protein 1)
- GINS1 (GINS complex subunit 1)
- GINS2 (GINS complex subunit 2)
- GJA1 (gap junction protein alpha 1)
- H2AX (H2A.X variant histone)
- HAT1 (histone acetyltransferase 1)
- HLA-DQA1 (major histocompatibility complex, class II, DQ alpha 1)
- HNRNPL (heterogeneous nuclear ribonucleoprotein L)
- HSP90B1 (heat shock protein 90 beta family member 1)
- ID4 (inhibitor of DNA binding 4)
- IGFBP7 (insulin like growth factor binding protein 7)
- KCTD12 (potassium channel tetramerization domain containing 12)
- KLF4 (KLF transcription factor 4)
- LAP3 (leucine aminopeptidase 3)
- LAPTM4B (lysosomal protein transmembrane 4 beta)
- LIG1 (DNA ligase 1)
- LMNB1 (lamin B1)
- LMO4 (LIM domain only 4)
- MCM2 (minichromosome maintenance complex component 2)
- MCM3 (minichromosome maintenance complex component 3)
- MCM4 (minichromosome maintenance complex component 4)
- MCM5 (minichromosome maintenance complex component 5)
- ME2 (malic enzyme 2)
- MMP10 (matrix metallopeptidase 10)
- MSH6 (mutS homolog 6)
- MTA1 (metastasis associated 1)
- MYC (MYC proto-oncogene, bHLH transcription factor)
- MYCBP (MYC binding protein)
- NAV3 (neuron navigator 3)
- NET1 (neuroepithelial cell transforming 1)
- NR2F1 (nuclear receptor subfamily 2 group F member 1)
- ODC1 (ornithine decarboxylase 1)
- PAICS (phosphoribosylaminoimidazole carboxylase and phosphoribosylaminoimidazolesuccinocarboxamide synthase)
- PCLAF (PCNA clamp associated factor)
- PCNA (proliferating cell nuclear antigen)
- PDE4B (phosphodiesterase 4B)
- PDGFRA (platelet derived growth factor receptor alpha)
- PLAC8 (placenta associated 8)
- POLE2 (DNA polymerase epsilon 2, accessory subunit)
- PRAME (PRAME nuclear receptor transcriptional regulator)
- PTGIS (prostaglandin I2 synthase)
- RANBP1 (RAN binding protein 1)
- RBP1 (retinol binding protein 1)
- RPIA (ribose 5-phosphate isomerase A)
- RPS4Y1 (ribosomal protein S4 Y-linked 1)
- RRM2 (ribonucleotide reductase regulatory subunit M2)
- SERPINE2 (serpin family E member 2)
- SLC16A1 (solute carrier family 16 member 1)
- SPON1 (spondin 1)
- SPRR1A (small proline rich protein 1A)
- SRSF7 (serine and arginine rich splicing factor 7)
- SULF1 (sulfatase 1)
- TCF4 (transcription factor 4)
- TFAP2A (transcription factor AP-2 alpha)
- TMEM47 (transmembrane protein 47)
- TMPO (thymopoietin)
- TMX1 (thioredoxin related transmembrane protein 1)
- TNFRSF11B (TNF receptor superfamily member 11b)
- TOP2A (DNA topoisomerase II alpha)
- TPM1 (tropomyosin 1)
- TYMS (thymidylate synthetase)
- UPK1B (uroplakin 1B)
- VRK2 (VRK serine/threonine kinase 2)
- WEE1 (WEE1 G2 checkpoint kinase)
- WWTR1 (WW domain containing transcription regulator 1)
- ZFPM2 (zinc finger protein, FOG family member 2)
- ZWINT (ZW10 interacting kinetochore protein)
